ARL6
Homo sapiens, CM4AI KOLF21J CRISPRi Gene Perturbation Atlas, Harmonizome

Up-regulated genes (235):
ABLIM3, ADAM20, ADCY4, ADGB, ALDH8A1, ANXA2R, ARHGAP36, ARHGEF15, ARK2C, ARL8B, ARSI, AVPR1B, BBS10, BPIFB1, BRF1, BTBD16, C11orf16, C11orf87, C16orf86, C19orf38, C1orf146, C2CD4B, C2CD4D, C9orf152, CBFA2T3,
CBLIF, CCDC198, CCDC27, CCDC87, CD160, CD163L1, CDC20B, CDK11B, CGB7, CLEC18A, CLEC19A, CLEC4D, CLIC3, CNTN6, COL11A2, CSNK1G1, CUEDC2, CYBB, CYP26A1, CYP2C8, CYP3A7, CYS1, DAND5, DGCR6, DMXL2,
DPP7, DRD3, DYNLT1, EMP1, ENPP6, EPPIN, EPYC, EQTN, ERAS, ERCC3, ERVW-1, ESPNL, EWSR1, F2, FAHD1, FAM228A, FAM81B, FAM90A11, FBXO24, FCAR, FCMR, FEM1A, FETUB, FGFR3, FIBIN,
FKBP1C, FKBPL, GINS3, GK, GOLGA8M, GPR52, GPRASP3, H1-2, H2BC1, H3-5, HAX1, HBA2, HLF, HNRNPH2, HPX, HUS1, HUS1B, IL26, IL33, INPP4B, ITGB2, ITK, KCNIP3, KCNK2, KCNMB2,
KLK11, KLK14, KLK15, KY, LILRB3, LMNTD2, LRRC56, LTF, LURAP1L, LY6H, MAB21L2, MB, MC5R, MMP10, MON2, MRPL48, MS4A4A, MS4A5, MYH3, MYH7, MYMK, MYPN, MYZAP, NCOA2, NDC80,
NDN, NDUFAF6, NFATC4, NPAS4, NPPA, NR0B1, NR3C1, NTN5, NUDCD3, NUDT13, OCSTAMP, OLAH, OOSP3, OPN5, OR10A2, OR2D3, OR51I2, OR52H1, OR52N2, OSBPL7, OTC, OTOR, OXER1, P2RY6, P4HB,
PADI1, PCDHB12, PCDHGA4, PKP1, PLA1A, PLCG2, PLET1, PLN, PLVAP, PODXL2, POLR3E, PROK1, PRRX2, PRSS21, PRSS51, PRTFDC1, QRICH1, RALBP1, RASSF10, REN, RFPL3, RGPD4, RGS11, RHOXF2, RNASE6,
ROPN1B, RPTOR, RRAS2, RTL1, RWDD4, S100A14, SCNN1B, SCT, SDS, SEPTIN14, SHISAL2A, SLC10A6, SLC25A31, SLC25A34, SLC30A2, SMIM40, SMURF1, SNRNP35, SOWAHB, SPACA9, SPAG4, SPATA22, SPRN, SPX, SRARP,
SRP19, STX2, SUCLG2, SWI5, TACR2, TADA3, TAS2R19, TBXT, TEX29, TGM1, THSD1, TKTL1, TMEM123, TMEM132D, TMEM40, TMEM52B, TMPRSS3, TNN, TOPAZ1, TRARG1, TRIM27, TRIM46, TTC24, TTLL9, UPK2,
VN1R1, VSIR, VTN, WFDC11, YIPF1, ZCCHC18, ZNF311, ZNF436, ZNF76, ZNG1A
